# oxolinic acid-5094

Organism: Homo sapiens
Source: Harmonizome dataset CMAP Signatures of Differentially Expressed Genes for Small Molecules
Set type: small molecule perturbation
Association: gene-small molecule associations by differential expression of gene following small molecule perturbation
Measurement: gene expression by microarray

Increased expression (100):
- ACTA1 (actin alpha 1, skeletal muscle)
- AFF1 (ALF transcription elongation factor 1)
- APOC1 (apolipoprotein C1)
- ATF6B (activating transcription factor 6 beta)
- C14orf93 (chromosome 14 open reading frame 93)
- CACNB1 (calcium voltage-gated channel auxiliary subunit beta 1)
- CD58 (CD58 molecule)
- CEACAM5 (CEA cell adhesion molecule 5)
- CMKLR2 (chemerin chemokine-like receptor 2)
- COQ7 (coenzyme Q7, hydroxylase)
- CPB1 (carboxypeptidase B1)
- CPEB3 (cytoplasmic polyadenylation element binding protein 3)
- CSHL1 (chorionic somatomammotropin hormone like 1)
- CYP2E1 (cytochrome P450 family 2 subfamily E member 1)
- CYTH3 (cytohesin 3)
- DAGLA (diacylglycerol lipase alpha)
- DDN (dendrin)
- DDX11 (DEAD/H-box helicase 11)
- DHX34 (DExH-box helicase 34)
- DNAH17 (dynein axonemal heavy chain 17)
- DNAJA4 (DnaJ heat shock protein family (Hsp40) member A4)
- DTX2 (deltex E3 ubiquitin ligase 2)
- DYNC1LI2 (dynein cytoplasmic 1 light intermediate chain 2)
- DYRK2 (dual specificity tyrosine phosphorylation regulated kinase 2)
- ECPAS (Ecm29 proteasome adaptor and scaffold)
- FAM13C (family with sequence similarity 13 member C)
- FCMR (Fc mu receptor)
- FOXRED2 (FAD dependent oxidoreductase domain containing 2)
- FSCN3 (fascin actin-bundling protein 3)
- GABBR2 (gamma-aminobutyric acid type B receptor subunit 2)
- GRIK5 (glutamate ionotropic receptor kainate type subunit 5)
- GRIP2 (glutamate receptor interacting protein 2)
- HIP1 (huntingtin interacting protein 1)
- HIPK3 (homeodomain interacting protein kinase 3)
- HRH2 (histamine receptor H2)
- ICA1 (islet cell autoantigen 1)
- IFIT2 (interferon induced protein with tetratricopeptide repeats 2)
- IGLJ3 (immunoglobulin lambda joining 3)
- INSR (insulin receptor)
- KCNMB2 (potassium calcium-activated channel subfamily M regulatory beta subunit 2)
- KDM4C (lysine demethylase 4C)
- KDM6B (lysine demethylase 6B)
- LMNA (lamin A/C)
- LMO7 (LIM domain 7)
- LOC399491
- LOX (lysyl oxidase)
- LPAR4 (lysophosphatidic acid receptor 4)
- LRRC1 (leucine rich repeat containing 1)
- LST1 (leukocyte specific transcript 1)
- MASP2 (MBL associated serine protease 2)
- MBD2 (methyl-CpG binding domain protein 2)
- MTCL2 (microtubule crosslinking factor 2)
- N4BP2L1 (NEDD4 binding protein 2 like 1)
- NEUROD1 (neuronal differentiation 1)
- NFKBIB (NFKB inhibitor beta)
- NID2 (nidogen 2)
- NOP14-AS1 (NOP14 antisense RNA 1)
- NRP2 (neuropilin 2)
- OAS1 (2'-5'-oligoadenylate synthetase 1)
- ODF1 (outer dense fiber of sperm tails 1)
- PACSIN3 (protein kinase C and casein kinase substrate in neurons 3)
- PADI1 (peptidyl arginine deiminase 1)
- PCOLCE (procollagen C-endopeptidase enhancer)
- PDE10A (phosphodiesterase 10A)
- PDGFA (platelet derived growth factor subunit A)
- PHOX2B (paired like homeobox 2B)
- PIDD1 (p53-induced death domain protein 1)
- PLEK (pleckstrin)
- PPIAL4A (peptidylprolyl isomerase A like 4A)
- PPIL2 (peptidylprolyl isomerase like 2)
- PPP3R1 (protein phosphatase 3 regulatory subunit B, alpha)
- PQBP1 (polyglutamine binding protein 1)
- PRELP (proline and arginine rich end leucine rich repeat protein)
- PRMT2IP (PRMT2 interacting protein)
- PTPRN2 (protein tyrosine phosphatase receptor type N2)
- PYY (peptide YY)
- RAB11FIP3 (RAB11 family interacting protein 3)
- RAPSN (receptor associated protein of the synapse)
- RIBC2 (RIB43A domain with coiled-coils 2)
- SARM1 (sterile alpha and TIR motif containing 1)
- SKIL (SKI like proto-oncogene)
- SLC12A5 (solute carrier family 12 member 5)
- SLC45A2 (solute carrier family 45 member 2)
- SORBS1 (sorbin and SH3 domain containing 1)
- SPRED2 (sprouty related EVH1 domain containing 2)
- ST6GAL1 (ST6 beta-galactoside alpha-2,6-sialyltransferase 1)
- STAB2 (stabilin 2)
- STRN (striatin)
- SUN1 (Sad1 and UNC84 domain containing 1)
- TBC1D8B (TBC1 domain family member 8B)
- TGFA (transforming growth factor alpha)
- TJAP1 (tight junction associated protein 1)
- TMEM59L (transmembrane protein 59 like)
- TOM1 (target of myb1 membrane trafficking protein)
- TTLL5 (tubulin tyrosine ligase like 5)
- UPB1 (beta-ureidopropionase 1)
- ZBTB43 (zinc finger and BTB domain containing 43)
- ZFHX3 (zinc finger homeobox 3)
- ZNF268 (zinc finger protein 268)
- ZNF528 (zinc finger protein 528)

Decreased expression (98):
- SAYSD1 (SAYSVFN motif domain containing 1)
- SUV39H2 (SUV39H2 histone lysine methyltransferase)
- HLX (H2.0 like homeobox)
- MAP3K6 (mitogen-activated protein kinase kinase kinase 6)
- LIN37 (lin-37 DREAM MuvB core complex component)
- RAB3IL1 (RAB3A interacting protein like 1)
- SOX12 (SRY-box transcription factor 12)
- SLC46A3 (solute carrier family 46 member 3)
- BICRA (BRD4 interacting chromatin remodeling complex associated protein)
- H2AC17 (H2A clustered histone 17)
- CYP2R1 (cytochrome P450 family 2 subfamily R member 1)
- IFNA2 (interferon alpha 2)
- ACADS (acyl-CoA dehydrogenase short chain)
- CLCN6 (Cl-/H+ antiporter 6)
- CNNM4 (cyclin and CBS domain divalent metal cation transport mediator 4)
- CCDC198 (coiled-coil domain containing 198)
- NR1H3 (nuclear receptor subfamily 1 group H member 3)
- CCP110 (centriolar coiled-coil protein 110)
- HNRNPA3P1 (heterogeneous nuclear ribonucleoprotein A3 pseudogene 1)
- PARM1 (prostate androgen-regulated mucin-like protein 1)
- LRRC37A4P (leucine rich repeat containing 37 member A4, pseudogene)
- CCDC85C (coiled-coil domain containing 85C)
- SLC25A23 (solute carrier family 25 member 23)
- KLK6 (kallikrein related peptidase 6)
- MB (myoglobin)
- AAAS (aladin WD repeat nucleoporin)
- KLK5 (kallikrein related peptidase 5)
- PHKG2 (phosphorylase kinase catalytic subunit gamma 2)
- CPAP (centrosome assembly and centriole elongation protein)
- ZNF280D (zinc finger protein 280D)
- SPAG4 (sperm associated antigen 4)
- MUC3A (mucin 3A, cell surface associated)
- ARL15 (ARF like GTPase 15)
- SLC39A1 (solute carrier family 39 member 1)
- GRAMD4 (GRAM domain containing 4)
- ELOVL4 (ELOVL fatty acid elongase 4)
- KLHL36 (kelch like family member 36)
- SDC3 (syndecan 3)
- IFI6 (interferon alpha inducible protein 6)
- NOD1 (nucleotide binding oligomerization domain containing 1)
- LIFR (LIF receptor subunit alpha)
- NEAT1 (nuclear paraspeckle assembly transcript 1)
- MFSD11 (major facilitator superfamily domain containing 11)
- ZBTB33 (zinc finger and BTB domain containing 33)
- ACVR2B (activin A receptor type 2B)
- RBMS3 (RNA binding motif single stranded interacting protein 3)
- PIGQ (phosphatidylinositol glycan anchor biosynthesis class Q)
- TTLL1 (TTL family tubulin polyglutamylase complex subunit L1)
- NPM3 (nucleophosmin/nucleoplasmin 3)
- SSBP3 (single stranded DNA binding protein 3)
- ADGRB2 (adhesion G protein-coupled receptor B2)
- ZNF711 (ZFX family zinc finger ZNF711)
- CIRSR (corepressor of RBPJ and splicing regulator)
- TRIM25 (tripartite motif containing 25)
- ZNF415 (zinc finger protein 415)
- MATN3 (matrilin 3)
- H2BC7 (H2B clustered histone 7)
- PRKAR2B (protein kinase cAMP-dependent type II regulatory subunit beta)
- ANP32A-IT1 (ANP32A intronic transcript 1)
- P3H4 (prolyl 3-hydroxylase family member 4 (inactive))
- KMT5A (lysine methyltransferase 5A)
- GAREM1 (GRB2 associated regulator of MAPK1 subtype 1)
- OSR2 (odd-skipped related transciption factor 2)
- YOD1 (YOD1 deubiquitinase)
- TNKS2 (tankyrase 2)
- TRPM4 (transient receptor potential cation channel subfamily M member 4)
- MFGE8 (milk fat globule EGF and factor V/VIII domain containing)
- ZDHHC14 (zDHHC palmitoyltransferase 14)
- MACF1 (microtubule actin crosslinking factor 1)
- CCZ1B (CCZ1B vacuolar protein trafficking and biogenesis associated)
- MXRA8 (matrix remodeling associated 8)
- SCGB2A2 (secretoglobin family 2A member 2)
- ETNK2 (ethanolamine kinase 2)
- THBS3 (thrombospondin 3)
- OR1G1 (olfactory receptor family 1 subfamily G member 1)
- FKBP1B (FKBP prolyl isomerase 1B)
- RIGI (RNA sensor RIG-I)
- IFT54 (intraflagellar transport 54)
- ORAI3 (ORAI calcium release-activated calcium modulator 3)
- H1-4 (H1.4 linker histone, cluster member)
- APOLD1 (apolipoprotein L domain containing 1)
- HYAL2 (hyaluronidase 2)
- ZNF671 (zinc finger protein 671)
- H2BC11 (H2B clustered histone 11)
- PACS1 (phosphofurin acidic cluster sorting protein 1)
- FRS2 (fibroblast growth factor receptor substrate 2)
- OR7E47P (olfactory receptor family 7 subfamily E member 47 pseudogene)
- ASPSCR1 (ASPSCR1 tether for SLC2A4, UBX domain containing)
- ZNF446 (zinc finger protein 446)
- BOLA1 (bolA family member 1)
- ZNF76 (zinc finger protein 76)
- TRMU (tRNA mitochondrial 2-thiouridylase)
- SLC4A8 (solute carrier family 4 member 8)
- KCNN1 (potassium calcium-activated channel subfamily N member 1)
- GHR (growth hormone receptor)
- NABP1 (nucleic acid binding protein 1)
- HOXA4 (homeobox A4)
- MGC12488
